Pyridoxine_NCI-H596
Homo sapiens, Harmonizome dataset Tahoe Therapeutics Tahoe 100M Perturbation Atlas

Pyridoxine perturbation in NCI-H596 cell line (Tahoe Therapeutics)

Set type: drug perturbation
Association: gene-drug perturbation associations by differential expression of gene following drug perturbation
Measurement: gene expression by RNA-seq

Increased expression (100):
IGF2 DST SPAG9 SEMA3A NKD1 SLC38A2 SND1 EGR1 SERPINE1 GNB1 LRRFIP1 EIF1 GPHN SYT1 HDAC9 PIK3C2A PRPF40A ZBTB20 MAP1B NAV2 NAMPT LSAMP STC1 PRKG1 HDLBP
AHNAK MIB1 EXT1 FLNB FAT1 NAP1L1 FNIP1 SIPA1L3 SLC4A7 RRAS2 OSBPL3 USP34 RPS13 PTK2 PLOD2 TEAD1 SAMD4A GNAS HSP90B1 DDX1 GOLGA4 ERRFI1 MYO9A APLP2 RORA
AKAP9 MAML2 MMP12 INTS6 ARIH1 NPM1 ANTXR2 HNRNPU RTN4 ARHGEF7 SPTBN1 HMGA2 MMAB CDH13 ROCK1 ADARB1 RICTOR SPATS2 RALY ADAMTS6 RBMS3 BNIP3L ADGRG6 HSP90AB1 ATF4
JUN WDPCP PUM2 CCAR1 PHLDB2 SEPTIN9 GPBP1 PTPRK CDK6 RAB7A ALCAM STXBP5 CDC42BPA PIBF1 RABGAP1L CAMTA1 ARID4B ZNF638 BIRC6 RERE PUM1 DIAPH2 PSD3 EIF4A1 LINGO2

Decreased expression (100):
- EGFR (epidermal growth factor receptor)
- FNDC3B (fibronectin type III domain containing 3B)
- CD55 (CD55 molecule (Cromer blood group))
- GBE1 (1,4-alpha-glucan branching enzyme 1)
- ARID2 (AT-rich interaction domain 2)
- PRKCA (protein kinase C alpha)
- PITPNC1 (phosphatidylinositol transfer protein cytoplasmic 1)
- LPP (LIM domain containing preferred translocation partner in lipoma)
- GNPDA1 (glucosamine-6-phosphate deaminase 1)
- RBPJ (recombination signal binding protein for immunoglobulin kappa J region)
- SLTM (SAFB like transcription modulator)
- TMSB10 (thymosin beta 10)
- EFNA5 (ephrin A5)
- MCL1 (MCL1 apoptosis regulator, BCL2 family member)
- ANKRD12 (ankyrin repeat domain 12)
- SMYD3 (SET and MYND domain containing 3)
- IMMP2L (inner mitochondrial membrane peptidase subunit 2)
- SBF2 (SET binding factor 2)
- THSD4 (thrombospondin type 1 domain containing 4)
- NFIA (nuclear factor I A)
- PTMA (prothymosin alpha)
- GSK3B (glycogen synthase kinase 3 beta)
- ATXN1 (ataxin 1)
- ERO1A (endoplasmic reticulum oxidoreductase 1 alpha)
- LMO7 (LIM domain 7)
- MT2A (metallothionein 2A)
- RAD51B (RAD51 paralog B)
- ATP2B1 (ATPase plasma membrane Ca2+ transporting 1)
- KTN1 (kinectin 1)
- RPLP1 (ribosomal protein lateral stalk subunit P1)
- KANSL1 (KAT8 regulatory NSL complex subunit 1)
- ANXA2 (annexin A2)
- KDM4C (lysine demethylase 4C)
- DSCAM (DS cell adhesion molecule)
- CTNNA1 (catenin alpha 1)
- PKM (pyruvate kinase M1/2)
- ITGA6 (integrin subunit alpha 6)
- DOCK5 (dedicator of cytokinesis 5)
- HNRNPA2B1 (heterogeneous nuclear ribonucleoprotein A2/B1)
- ENO1 (enolase 1)
- TBC1D5 (TBC1 domain family member 5)
- PTPRM (protein tyrosine phosphatase receptor type M)
- FMNL2 (formin like 2)
- FN1 (fibronectin 1)
- RAB10 (RAB10, member RAS oncogene family)
- TPT1 (tumor protein, translationally-controlled 1)
- RPL37A (ribosomal protein L37a)
- ANKHD1 (ankyrin repeat and KH domain containing 1)
- H3-3B (H3.3 histone B)
- PDE4D (phosphodiesterase 4D)
- PPP3CA (protein phosphatase 3 catalytic subunit alpha)
- LRBA (LPS responsive beige-like anchor protein)
- ITPRID2 (ITPR interacting domain containing 2)
- DOCK4 (dedicator of cytokinesis 4)
- HIVEP2 (HIVEP zinc finger 2)
- MYO10 (myosin X)
- JMJD1C (jumonji domain containing 1C)
- BBX (BBX high mobility group box domain containing)
- PABPC1 (poly(A) binding protein cytoplasmic 1)
- PGK1 (phosphoglycerate kinase 1)
- LARP1 (La ribonucleoprotein 1, translational regulator)
- TAOK1 (TAO kinase 1)
- RPL23 (ribosomal protein L23)
- GAPDH (glyceraldehyde-3-phosphate dehydrogenase)
- RPS6KA3 (ribosomal protein S6 kinase A3)
- ITGB1 (integrin subunit beta 1)
- NALF1 (NALCN channel auxiliary factor 1)
- NF1 (neurofibromin 1)
- PRRC2C (proline rich coiled-coil 2C)
- RPS8 (ribosomal protein S8)
- HNRNPD (heterogeneous nuclear ribonucleoprotein D)
- GPC6 (glypican 6)
- PDE10A (phosphodiesterase 10A)
- CSNK1A1 (casein kinase 1 alpha 1)
- MACF1 (microtubule actin crosslinking factor 1)
- ANO6 (anoctamin 6)
- AGAP1 (ArfGAP with GTPase domain, ankyrin repeat and PH domain 1)
- ATP13A3 (ATPase 13A3)
- TPM4 (tropomyosin 4)
- CAMK1D (calcium/calmodulin dependent protein kinase ID)
- ZNF292 (zinc finger protein 292)
- ROBO2 (roundabout guidance receptor 2)
- MYO1E (myosin IE)
- P4HA1 (prolyl 4-hydroxylase subunit alpha 1)
- GPRC5A (G protein-coupled receptor class C group 5 member A)
- DYNC1H1 (dynein cytoplasmic 1 heavy chain 1)
- TAS2R14 (taste 2 receptor member 14)
- CEMIP (cell migration inducing hyaluronidase 1)
- NIPBL (NIPBL cohesin loading factor)
- DHRSX (dehydrogenase/reductase X-linked)
- NPAS2 (neuronal PAS domain protein 2)
- ASPH (aspartate beta-hydroxylase)
- CALR (calreticulin)
- MYO1B (myosin IB)
- NHS (NHS actin remodeling regulator)
- LRP1B (LDL receptor related protein 1B)
- TBC1D8 (TBC1 domain family member 8)
- MBD5 (methyl-CpG binding domain protein 5)
- BRWD1 (bromodomain and WD repeat domain containing 1)
- VIM (vimentin)
